Organism: Mus musculus (genes given as human orthologs)
Source: ChEA3 benchmark signatures
Content: genes that go down after a single transcription factor is knocked out, knocked down or overexpressed (GEO study)

Genes (210):
ACKR3, ACOT1, ACSL1, ADAMTS15, ADSS1, ANLN, ANPEP, ANXA13, ANXA9, ARG2, ARHGAP11A, ARL15, ASB11, ASB9, ASNS, AVPR1A, BIRC5, BMAL1, BSND, BTC, C1QC, C4B, CALB1, CASP7, CASR,
CBFB, CCDC71L, CCK, CCNA2, CCNB1, CCNB2, CCNE2, CD14, CD24, CD55, CD68, CD72, CDC20, CDCA8, CDK1, CFD, CHN2, CISH, CKAP2, CKB, CLDN16, COL1A1, COL1A2, COL3A1, COL4A1,
COL4A2, COL5A2, DAP, DDIAS, DEFB1, DNAH12, DOC2A, DPT, DTX4, DUSP15, ECM1, ECT2, ELMOD1, ELOVL2, EMP1, ENPP6, ESRRA, EXOC3L4, F5, FA2H, FABP5, FAM25C, FBLN7, FGF18, FREM2,
FST, FTCD, GADD45A, GAS2L3, GBP3, GCGR, GCLC, GLRX, GPR84, GPRASP3, GPSM2, GUCA2A, HACD1, HELZ2, HEPACAM2, HMGCR, HOMEZ, HOXD10, HSD11B1, HSD17B14, HSP90B1, HSPA4L, IFI44, IFITM1, IFITM3,
IGF2BP1, IGFALS, INSC, ISG20, ITGA6, ITGB6, JARID2, KCNJ1, KCNQ1, KRT7, LCN2, LONRF3, LPL, LRP12, LYNX1, LYPD2, MALAT1, MCM4, MCM5, MDFIC, MDK, MKI67, MOGAT2, MPV17L, MTR,
NCAPG2, NEAT1, NFIL3, NINL, NIPAL2, NISCH, NOL4L, NPAS2, NRBP2, NREP, NRG1, OLFML1, OXGR1, PAPSS1, PBK, PDILT, PGAM2, PLA1A, PLA2G7, PLCXD2, PLIN5, PLOD2, POSTN, PPP1R14D, PRC1,
PRKD1, PRXL2A, PTGDS, PTGER3, R3HCC1, RAD51, RHOBTB1, RHOV, RNF24, RRM2, S100A8, S100A9, SCIN, SDF2L1, SERPINB8, SERPINH1, SERTAD4, SFRP2, SFXN3, SH3BP2, SHCBP1, SHISA4, SLC13A4, SLC34A2, SLC38A1,
SLC40A1, SLC4A1, SLC4A9, SLC5A3, SLC6A15, SNX29, SNX31, SOCS2, SOSTDC1, SPAG5, SRSF5, SULT1A1, SYNPR, SYTL2, TAGLN, TARS3, TET2, TINAGL1, TMEM169, TMEM207, TMEM37, TMEM45A, TOP2A, TRIM35, TRIM59,
TSPAN1, TUBA1A, TUBB2A, TUBB2B, UBE2C, VEGFD, WSB1, WSCD2, YBX2, YPEL2

Experiment: ESRRA KO MOUSE GSE16623 CREEDSID GENE 2159 DOWN
